Set: BRD-K35451338
Species: Homo sapiens
Database: Harmonizome dataset LINCS L1000 CMAP Chemical Perturbation Consensus Signatures
Set type: small molecule perturbation
Association: gene-small molecule associations by differential expression of gene following small molecule perturbation
Measurement: gene expression by L1000 assay

Increased expression (78):
- PIP4K2B (phosphatidylinositol-5-phosphate 4-kinase type 2 beta)
- ANKRD36 (ankyrin repeat domain 36)
- HCLS1 (hematopoietic cell-specific Lyn substrate 1)
- SLCO2B1 (solute carrier organic anion transporter family member 2B1)
- APLNR (apelin receptor)
- SIGLEC7 (sialic acid binding Ig like lectin 7)
- PLA2G15 (phospholipase A2 group XV)
- SPEN (spen family transcriptional repressor)
- F13A1 (coagulation factor XIII A chain)
- TSPAN15 (tetraspanin 15)
- CCDC88A (coiled-coil and HOOK domain protein 88A)
- ARHGAP26 (Rho GTPase activating protein 26)
- PSMB3 (proteasome 20S subunit beta 3)
- GAS7 (growth arrest specific 7)
- PCGF2 (polycomb group ring finger 2)
- CDK6 (cyclin dependent kinase 6)
- CWC25 (CWC25 spliceosome associated protein)
- XPNPEP1 (X-prolyl aminopeptidase 1)
- NSFL1C (NSFL1 cofactor)
- CRYBB1 (crystallin beta B1)
- FASTKD5 (FASTK mitochondrial RNA regulator 5)
- TYW2 (tRNA wybutosine-synthesizing protein 2)
- TRIM21 (tripartite motif containing 21)
- ESF1 (ESF1 nucleolar pre-rRNA processing protein)
- MYO1F (myosin IF)
- FCGR2A (Fc gamma receptor IIa)
- DGKG (diacylglycerol kinase gamma)
- PLAUR (plasminogen activator, urokinase receptor)
- SFI1 (SFI1 centrin binding protein)
- ITCH (itchy E3 ubiquitin protein ligase)
- TLL2 (tolloid like 2)
- PROS1 (protein S)
- ARHGEF40 (Rho guanine nucleotide exchange factor 40)
- ACACA (acetyl-CoA carboxylase alpha)
- CDK12 (cyclin dependent kinase 12)
- LZTS1 (leucine zipper tumor suppressor 1)
- NLRP2 (NLR family pyrin domain containing 2)
- ZNF133 (zinc finger protein 133)
- NCF4 (neutrophil cytosolic factor 4)
- SNORA21 (small nucleolar RNA, H/ACA box 21)
- CLEC11A (C-type lectin domain containing 11A)
- LZTS3 (leucine zipper tumor suppressor family member 3)
- HOMER3 (homer scaffold protein 3)
- ATRN (attractin)
- PLEKHA8P1 (pleckstrin homology domain containing A8 pseudogene 1)
- TREM2 (triggering receptor expressed on myeloid cells 2)
- NCKAP1L (NCK associated protein 1 like)
- ADD3 (adducin 3)
- RSRC1 (arginine and serine rich coiled-coil 1)
- ZDHHC14 (zDHHC palmitoyltransferase 14)
- EN2 (engrailed homeobox 2)
- DPM3 (dolichyl-phosphate mannosyltransferase subunit 3, regulatory)
- FKBP9 (FKBP prolyl isomerase 9)
- ZNF136 (zinc finger protein 136)
- NDP (norrin cystine knot growth factor NDP)
- NAMPT (nicotinamide phosphoribosyltransferase)
- EXT2 (exostosin glycosyltransferase 2)
- DTNA (dystrobrevin alpha)
- TPST1 (tyrosylprotein sulfotransferase 1)
- SELPLG (selectin P ligand)
- PIK3CG (phosphatidylinositol-4,5-bisphosphate 3-kinase catalytic subunit gamma)
- SYNDIG1 (synapse differentiation inducing 1)
- SOCS7 (suppressor of cytokine signaling 7)
- KIAA1549L (KIAA1549 like)
- SLC2A5 (solute carrier family 2 member 5)
- H1-4 (H1.4 linker histone, cluster member)
- FRMD4B (FERM domain containing 4B)
- ADORA3 (adenosine A3 receptor)
- FAR2 (fatty acyl-CoA reductase 2)
- MXRA5 (matrix remodeling associated 5)
- UGGT1 (UDP-glucose glycoprotein glucosyltransferase 1)
- HOOK2 (hook microtubule tethering protein 2)
- TUBA1B (tubulin alpha 1b)
- TFDP2 (transcription factor Dp-2)
- P3H4 (prolyl 3-hydroxylase family member 4 (inactive))
- TUBA1C (tubulin alpha 1c)
- CNPY3 (canopy FGF signaling regulator 3)
- TASP1 (taspase 1)

Decreased expression (67):
- TES (testin LIM domain protein)
- TTC9 (tetratricopeptide repeat domain 9)
- MRPL36 (mitochondrial ribosomal protein L36)
- ABCA11P (ATP binding cassette subfamily A member 11, pseudogene)
- CASK (calcium/calmodulin dependent serine protein kinase)
- TAS2R7 (taste 2 receptor member 7)
- EPHA7 (EPH receptor A7)
- LRAT (lecithin retinol acyltransferase)
- NFATC3 (nuclear factor of activated T cells 3)
- CEP41 (centrosomal protein 41)
- GADD45G (growth arrest and DNA damage inducible gamma)
- SLC7A2 (solute carrier family 7 member 2)
- NPPA (natriuretic peptide A)
- NTAN1 (N-terminal asparagine amidase)
- GPRC5C (G protein-coupled receptor class C group 5 member C)
- SMAD3 (SMAD family member 3)
- IREB2 (iron responsive element binding protein 2)
- KCNK2 (potassium two pore domain channel subfamily K member 2)
- KCNA4 (potassium voltage-gated channel subfamily A member 4)
- SLC38A1 (solute carrier family 38 member 1)
- KIF14 (kinesin family member 14)
- GMCL1 (germ cell-less 1, spermatogenesis associated)
- PTTG1IP (PTTG1 interacting protein)
- VPS35 (VPS35 retromer complex component)
- CAV2 (caveolin 2)
- SLC2A2 (solute carrier family 2 member 2)
- C5AR2 (complement C5a receptor 2)
- MDFIC (MyoD family inhibitor domain containing)
- STAM2 (signal transducing adaptor molecule 2)
- ATP6V1D (ATPase H+ transporting V1 subunit D)
- TARBP1 (tRNA guanosine 2 -O-methyltransferase TARBP1)
- UXT (ubiquitously expressed prefoldin like chaperone)
- WAC (WW domain containing adaptor with coiled-coil)
- APPBP2 (amyloid beta precursor protein binding protein 2)
- NR1H4 (nuclear receptor subfamily 1 group H member 4)
- CCL15 (C-C motif chemokine ligand 15)
- SLC35D1 (solute carrier family 35 member D1)
- MAGEB3 (MAGE family member B3)
- FOXI1 (forkhead box I1)
- PREX2 (phosphatidylinositol-3,4,5-trisphosphate dependent Rac exchange factor 2)
- ZFAND5 (zinc finger AN1-type containing 5)
- CYP3A7 (cytochrome P450 family 3 subfamily A member 7)
- OTC (ornithine transcarbamylase)
- TRMT9B (tRNA methyltransferase 9B (putative))
- KIT (KIT proto-oncogene, receptor tyrosine kinase)
- SLC16A7 (solute carrier family 16 member 7)
- CTAGE1 (cutaneous T cell lymphoma-associated antigen 1)
- TSHZ2 (teashirt zinc finger homeobox 2)
- PAWR (pro-apoptotic WT1 regulator)
- FAM222B (family with sequence similarity 222 member B)
- TESPA1 (thymocyte expressed, positive selection associated 1)
- PAQR5 (progestin and adipoQ receptor family member 5)
- OGG1 (8-oxoguanine DNA glycosylase)
- IGFBP1 (insulin like growth factor binding protein 1)
- CCT5 (chaperonin containing TCP1 subunit 5)
- NFKB2 (nuclear factor kappa B subunit 2)
- WNT8B (Wnt family member 8B)
- POLDIP2 (DNA polymerase delta interacting protein 2)
- TMPRSS2 (transmembrane serine protease 2)
- ANGPTL3 (angiopoietin like 3)
- PTPN14 (protein tyrosine phosphatase non-receptor type 14)
- PPP2CA (protein phosphatase 2 catalytic subunit alpha)
- DCLRE1C (DNA cross-link repair 1C)
- FAM50B (family with sequence similarity 50 member B)
- ZNF250 (zinc finger protein 250)
- PCBP2 (poly(rC) binding protein 2)
- OSMR (oncostatin M receptor)
